Organism: Homo sapiens
Source: Harmonizome dataset Tahoe Therapeutics Tahoe 100M Perturbation Atlas
Set type: drug perturbation
Association: gene-drug perturbation associations by differential expression of gene following drug perturbation
Measurement: gene expression by RNA-seq

Increased expression (100):
SLIT2 ERBB4 TENM3 RAD51B STAT1 ZNF608 VCL IMMP2L NPAS3 RCC1 CTNNA2 GAPDH HNRNPH1 EIF4G3 SMYD3 CADM2 PDE4D RPL37A RPL31 TPT1 MLIP MCTP1 AGAP1 RPS8 IFI6
TMSB10 PTMA ATP9A INTS6 NEBL RIGI ARHGAP32 VMP1 NR5A2 RPS3 ZBTB20 DENND1A ANKS1B TAS2R14 OSBPL10 ZC3HAV1 HDAC4 HNRNPA2B1 TTC28 MSH4 ENO1 AEBP2 ASPH USP9X RPL9
RPL26 RPL23 CTNNB1 PTPRG BNC2 SCFD1 NALF1 EIF4G2 RPS17 B2M ZFAND3 MAML3 EXOC4 EXT1 TOX ZSWIM6 CTNND1 DST CELF2 RPLP2 ASAP1 RPS21 ZC3H12B UQCRB RPLP1
NRG1 MACF1 FBXL7 CTNNA1 ARID1B CAPZB ADGRG6 AUTS2 TBC1D22A TRIP12 HSPA8 SHROOM3 WLS ZNF407 WAC SFPQ IGF2 RPS19 UBR4 APBB2 KCNH5 JMJD1C CASK LARP4B RPS27A

Decreased expression (100):
RBPJ, ERO1A, HSP90B1, UBR5, NGLY1, P4HA1, ZFP36L1, EGLN1, NUP58, ATRN, PABPC1, ZNF292, TAF1D, MXI1, KDM3A, ZNF638, MATR3, ALDH7A1, PFKFB4, PDK3, WDR45B, GYS1, SLC2A3, PRKRIP1, TPD52,
KHDRBS1, FOXO3, RNMT, CITED2, NOP58, SERBP1, HELZ, SMARCC1, GNPDA1, FNBP1L, SREBF2, RHOA, FAM162A, TTC3, NCOR1, EEF2, RLF, RNF145, RAB6A, KMT2C, OGA, MAP4K5, RFX7, RSRC2, PGAP1,
HNRNPR, KTN1, VEZT, INSIG2, ARFGEF3, USP3, TBK1, MLLT10, KPNB1, YEATS2, GBE1, TFDP2, ZMYM2, LMAN1, ESYT2, MAP3K2, ANKRD1, PIAS2, RBM25, SYAP1, DNAJC1, BRWD1, CTDSPL2, VDAC1, SETD5,
UBA6, HSPA9, PUS7, PPFIA1, USP28, KDM2A, HACE1, PTCH1, XPO1, PUM2, KIF5B, YBX1, HMGA1, SCD, CHSY1, KCMF1, UBE4B, KDM1A, RYBP, POM121, NAMPT, SLF1, P4HB, HSPD1, TMEM41B

Gene list: S-Adenosyl-L-methionine (disulfate tosylate)_C-33 A
S-Adenosyl-L-methionine (disulfate tosylate) perturbation in C-33 A cell line (Tahoe Therapeutics)
